Organism: Mus musculus
Source: Enrichr library RNAseq Automatic GEO Signatures Mouse
Set type: genes differentially expressed between conditions of a GEO RNA-seq study

Up-regulated or higher (249):
Scn5a, Gm29394, Tmem186, S100a9, Gm28042, Gpr83, Jaml, Nlrp3, Nanp, Emb, Ccl3, Tph1, Lilrb4a, Hdc, Mt1, Inhbb, Tes, Slc39a14, Clec4e, Ccl2, Lrpprc, Il1r2, Ddit4, Bicdl1, Cep97,
Acod1, Gm17137, Vdr, Kbtbd11, Lcp2, Asprv1, Lilrb4b, Ccl9, Entrep3, Trbc2, Slfn10, Lad1, Osm, Adam8, Hmox1, St8sia1, Sapcd2, Pik3r5, Art2b, Thbs1, Lcn2, Mcoln2, Hmgb1-ps8, Il5, Cd3e,
Ctsw, Rnf225, Gm28437, Fhl3, Ankrd33b, Zbtb16, Ppp1r3b, Fkbp5, Itgb3, Rab11fip4, Mmp8, Lat, Gm15280, Bcl11b, Dio3, Or2m12, Trbv15, Cln3, Sdad1, Map3k6, Ccr1, S100a8, Fyb1, Sass6, Csf3r,
Slc7a6, Ggct, Gramd1a, Batf, Cd14, Abtb2, Trpm2, Csf2rb, Fam107a, Atp8b4, Galnt12, Nsg2, Fam78a, Ehd3, Rinl, Mmp3, Sema4f, Camk4, Tnfsf14, Dnaaf2, Zbp1, Doc2b, Ifi208, Tnfrsf9, Fgl2,
Celsr1, Ttll3, Il1b, Nav2, Serpinb2, Zap70, Zfp52, Themis, Nt5e, Gpr137c, Hp, Ifit1bl1, Erdr1x, Ifi205, Pstpip1, Pdk1, Tnfsf8, Cdk6, 9430015G10Rik, Xlr4a, Dnah8, Il1rn, Ftsj3, Dntt, Clec4d,
Il7r, Armc7, Slurp1, Frmd8, Fn3krp, Mgst2, Cd226, Tpsab1, Trem1, Rnf149, Ccl22, Tnfaip2, Apol7c, Kcnn4, Gbp8, Trim34b, Gm21152, Dgka, Pde6a, Mxd1, Vipr1, Arl4c, Clec4n, Neb, Hsd11b1,
H60b, Thumpd3, Tlr13, Il2ra, Cxcl2, Asb2, Igf2bp2, Rbm34, Ctps1, Slfn4, Ubash3a, Heatr1, Scart2, Ccl7, Zfand4, Trpc2, Ccdc88b, Dph2, Tpm3-rs7, Mefv, Glipr1, Il33, Slc16a3, Serpina3n, Trbv3,
Sh2d5, Bcl2, Pgs1, Ptx3, Cd177, Cxcl3, Ormdl1, Camp, Gm10382, Mpzl3, Dzip1, Psat1, Srpk1, Serpine1, Hcar2, Pde1b, Ngp, Gm29609, Jade2, Slfn1, Cyth4, Cracdl, Cacnb1, RP23-296K6.1, Mt2,
Gm8750, Rab44, Lyrm9, Nat10, Ccnd3, H2bc22, Zfp882, Izumo1r, Kcnmb4, Pxylp1, Csf3, Cd4, Cd8a, Sla2, Rrp1b, Fhip1a, Polr1b, Bdh1, Apol7e, Agap2, Mdn1, Ackr2, Sbno2, Slc2a3, Ltf,
Xlr4b, Ccl17, Ikbke, Capza1-ps1, RP24-560O24.2, Gm10392, Avpr2, Skap1, Slfn8, Kif21a, Rtl6, Axin2, Ahi1, Trbv2, Lef1, Spn, Ppat, Rab27a, Cers6, Cd300lf, Cracr2a, Lime1, Gm8752, Inpp4b

Down-regulated or lower (250):
Abcb1a, Acvr2a, Acy3, Adam33, Adamts7, Adarb1, Adgrl2, Afdn, Aif1l, Akap5, Akr1c14, Alox12, Alpl, Amot, Aplnr, Apol10b, Aqp7, Arhgap18, Arhgap28, Arhgef15, Arhgef5, Art3, Asxl3, Atf3, Bcl6b,
Boc, Bpifb9b, Btg3, Btnl9, C130074G19Rik, Ca8, Cav1, Cavin2, Ccm2l, Ccn1, Cd200, Cd300lg, Cd81, Cd93, Cd99l2, Cdh23, Cdh5, Cep85l, Chek2, Chp2, Clec14a, Cmtm8, Cnst, Cntln, Colgalt2,
Coro6, Cped1, Cpt1c, Crip2, Crispld1, Ctnnb1, Cxcl12, Cxxc4, Cyp4b1, Dach1, Dapk2, Dchs1, Dennd2b, Dipk2a, Dipk2b, Dock4, Dok4, Ebf2, Ecscr, Efna1, Efnb2, Efr3b, Egln1, Ehd2, Emcn,
Endou, Eng, Enpp3, Epb41l4a, Epha4, Epn2, Eps8l2, Erg, Esm1, Etl4, Eya1, F11r, Fabp9, Fam114a1, Fam13c, Fam171a1, Fancb, Fat4, Fez2, Filip1, Fscn1, Fzd6, Garin4, Gas6, Gask1b,
Gdf10, Gm28635, Gng11, Gpc4, Gstm1, Gstm2, Gstt2, Gucy1a1, H1f0, Has3, Hic1, Hpgd, Ica1, Id1, Ifi203-ps, Impdh1, Inmt, Ints6l, Itga1, Jam3, Jup, Elk3, Kctd12b, Kdr, Kif26a,
Klf4, Klhl4, Krt222, Limch1, Lmcd1, Lrch2, Lrrc36, Lrrn1, Lurap1l, Lxn, Maged2, Magix, Mansc1, Map6, Mapk3, Ebf3, Mecom, Meox2, Mmd, Mmp15, Mpzl1, Msx1, Myct1, Myo10, Myo1b,
Myo6, Nav3, Nepn, Nfib, Nos2, Npr1, Nrep, Nrp1, Nuak1, Nxpe4, Olfml2b, Osr1, Palmd, Papss2, Pcdh12, Pcdh17, Pcp4l1, Pdzd2, Pea15a, Phactr2, Phldb2, Pik3r3, Plekhh2, Plk2, Plpp3,
Pls3, Plscr2, Plxnd1, Ppic, Prickle1, Ptk2, Pxdn, Rasgrf2, Rasgrp3, Rassf10, Rassf3, Rassf9, Rhpn2, Ric1, Rin2, Robo2, Robo3, Rps6ka2, Runx1t1, Rxra, Samd12, Samd5, Scarb1, Scarf1, Selenom,
Sema6a, Septin4, Sh3rf1, Sh3tc2, She, Six5, Slc26a10, Slc28a2, Sncaip, Sord, Sox7, Sparcl1, Spats2l, Spon2, Stard8, Stard9, Stum, Sybu, Synm, Tcaf1, Tek, Tgfb2, Thra, Thsd1, Tjp1,
Tm4sf1, Tmem109, Tmem182, Tmem204, Tmem44, Tmem98, Tnfaip1, Tnfrsf21, Tnfsf10, Tnfsfm13, Tppp, Tpst1, Tril, Trpm3, Tspan12, Tspan13, Tspan15, Tspan7, Unc45b, Unc5b, Ushbp1, Vegfc, Wscd1, Zfp521, Zfp982

Gene set: Cd146 Cd45-Cd31 Bout Electrical GSE122628 1
Study: GSE122628
